# BRD-K12343256_trametinib_MCF10A_3_h_3.33_um

Organism: Homo sapiens
Source: Harmonizome dataset LINCS L1000 CMAP Signatures of Differentially Expressed Genes for Small Molecules
Set type: small molecule perturbation
Association: gene-small molecule associations by differential expression of gene following small molecule perturbation
Measurement: gene expression by L1000 assay

Increased expression (43):
- VLDLR (very low density lipoprotein receptor)
- CYP1B1 (cytochrome P450 family 1 subfamily B member 1)
- CRYAB (crystallin alpha B)
- LCN2 (lipocalin 2)
- TP63 (tumor protein p63)
- CSRP2 (cysteine and glycine rich protein 2)
- CBR3 (carbonyl reductase 3)
- CXADR (CXADR cell adhesion molecule)
- GJA1 (gap junction protein alpha 1)
- CXCL14 (C-X-C motif chemokine ligand 14)
- SLPI (secretory leukocyte peptidase inhibitor)
- TPD52L1 (TPD52 like 1)
- PBX1 (PBX homeobox 1)
- ADH1B (alcohol dehydrogenase 1B (class I), beta polypeptide)
- ID2 (inhibitor of DNA binding 2)
- KRT5 (keratin 5)
- TLE1 (TLE family member 1, transcriptional corepressor)
- S100A8 (S100 calcium binding protein A8)
- PALLD (palladin, cytoskeletal associated protein)
- IGKV4-1 (immunoglobulin kappa variable 4-1)
- S100A7 (S100 calcium binding protein A7)
- AKR1C2 (aldo-keto reductase family 1 member C2)
- MAN1A1 (mannosidase alpha class 1A member 1)
- PIR (pirin)
- GPNMB (glycoprotein nmb)
- IGFBP7 (insulin like growth factor binding protein 7)
- HSPB8 (heat shock protein family B (small) member 8)
- F2R (coagulation factor II thrombin receptor)
- SOD2 (superoxide dismutase 2)
- IGLV2-23 (immunoglobulin lambda variable 2-23)
- KRT17 (keratin 17)
- KRT6A (keratin 6A)
- FGFR2 (fibroblast growth factor receptor 2)
- PERP (p53 apoptosis effector related to PMP22)
- AKR1C1 (aldo-keto reductase family 1 member C1)
- AKR1C3 (aldo-keto reductase family 1 member C3)
- TSC22D3 (TSC22 domain family member 3)
- DEFB1 (defensin beta 1)
- NFATC4 (nuclear factor of activated T cells 4)
- GLUL (glutamate-ammonia ligase)
- VAV3 (vav guanine nucleotide exchange factor 3)
- LTF (lactotransferrin)
- 1060P11.3

Decreased expression (73):
- ADORA2B (adenosine A2b receptor)
- ALDH1A3 (aldehyde dehydrogenase 1 family member A3)
- AMIGO2 (adhesion molecule with Ig like domain 2)
- AREG (amphiregulin)
- ARHGEF2 (Rho/Rac guanine nucleotide exchange factor 2)
- CCN1 (cellular communication network factor 1)
- CCND1 (cyclin D1)
- CD55 (CD55 molecule (Cromer blood group))
- CDC42BPA (CDC42 binding protein kinase alpha)
- CFLAR (CASP8 and FADD like apoptosis regulator)
- COL9A3 (collagen type IX alpha 3 chain)
- CTSE (cathepsin E)
- DUSP2 (dual specificity phosphatase 2)
- DUSP4 (dual specificity phosphatase 4)
- DUSP5 (dual specificity phosphatase 5)
- DUSP6 (dual specificity phosphatase 6)
- EGR1 (early growth response 1)
- EGR3 (early growth response 3)
- ENC1 (ectodermal-neural cortex 1)
- EPHA2 (EPH receptor A2)
- EREG (epiregulin)
- ETV5 (ETS variant transcription factor 5)
- F3 (coagulation factor III, tissue factor)
- FAS (Fas cell surface death receptor)
- FHL2 (four and a half LIM domains 2)
- FOS (Fos proto-oncogene, AP-1 transcription factor subunit)
- FOSL1 (FOS like 1, AP-1 transcription factor subunit)
- FUT8 (fucosyltransferase 8)
- G0S2 (G0/G1 switch 2)
- GALNT6 (polypeptide N-acetylgalactosaminyltransferase 6)
- GDF15 (growth differentiation factor 15)
- HBEGF (heparin binding EGF like growth factor)
- HES1 (hes family bHLH transcription factor 1)
- IER2 (immediate early response 2)
- IER3 (immediate early response 3)
- IL1B (interleukin 1 beta)
- ITGA3 (integrin subunit alpha 3)
- ITPR3 (inositol 1,4,5-trisphosphate receptor type 3)
- KRT18 (keratin 18)
- LGALS3BP (galectin 3 binding protein)
- LIF (LIF interleukin 6 family cytokine)
- LPXN (leupaxin)
- MYC (MYC proto-oncogene, bHLH transcription factor)
- MYO6 (myosin VI)
- NAV3 (neuron navigator 3)
- NET1 (neuroepithelial cell transforming 1)
- NT5E (5'-nucleotidase ecto)
- ODC1 (ornithine decarboxylase 1)
- PEG3 (paternally expressed 3)
- PHLDA1 (pleckstrin homology like domain family A member 1)
- PHLDA2 (pleckstrin homology like domain family A member 2)
- PLAT (plasminogen activator, tissue type)
- PLAU (plasminogen activator, urokinase)
- PLAUR (plasminogen activator, urokinase receptor)
- PRSS2 (serine protease 2)
- RHOBTB3 (Rho related BTB domain containing 3)
- RUBCNL (rubicon like autophagy enhancer)
- SCG5 (secretogranin V)
- SERPINA1 (serpin family A member 1)
- SLC20A1 (solute carrier family 20 member 1)
- SLC25A13 (solute carrier family 25 member 13)
- SLC38A1 (solute carrier family 38 member 1)
- SLCO4A1 (solute carrier organic anion transporter family member 4A1)
- SOX9 (SRY-box transcription factor 9)
- SPRY2 (sprouty RTK signaling antagonist 2)
- SPRY4 (sprouty RTK signaling antagonist 4)
- STX1A (syntaxin 1A)
- TCIM (transcriptional and immune response regulator)
- TM4SF1 (transmembrane 4 L six family member 1)
- TMEM243 (transmembrane protein 243)
- TSC22D1 (TSC22 domain family member 1)
- TSPAN5 (tetraspanin 5)
- ZFP36L1 (ZFP36 like 1 zinc finger CCCH-type)
